prochlorperazine-5212
Homo sapiens, Enrichr library Old CMAP

Set type: genes differentially expressed after treatment with a drug or compound
Resource: http://www.broadinstitute.org/cmap/

Up-regulated or higher (100):
- CXCR4 (C-X-C motif chemokine receptor 4)
- SEMA3B (semaphorin 3B)
- EGR1 (early growth response 1)
- TFPI2 (tissue factor pathway inhibitor 2)
- ISG20 (interferon stimulated exonuclease gene 20)
- MAPK7 (mitogen-activated protein kinase 7)
- BORCS6 (BLOC-1 related complex subunit 6)
- MAP2K5 (mitogen-activated protein kinase kinase 5)
- EMP1 (epithelial membrane protein 1)
- IL1RAP (interleukin 1 receptor accessory protein)
- NR4A2 (nuclear receptor subfamily 4 group A member 2)
- NAV2 (neuron navigator 2)
- BHLHE40 (basic helix-loop-helix family member e40)
- TMEFF1 (transmembrane protein with EGF like and two follistatin like domains 1)
- MAP3K8 (mitogen-activated protein kinase kinase kinase 8)
- MT1F (metallothionein 1F)
- BCL6 (BCL6 transcription repressor)
- BMERB1 (bMERB domain containing 1)
- SOX9 (SRY-box transcription factor 9)
- ETS2 (ETS proto-oncogene 2, transcription factor)
- LIF (LIF interleukin 6 family cytokine)
- BDKRB2 (bradykinin receptor B2)
- JUN (Jun proto-oncogene, AP-1 transcription factor subunit)
- STC1 (stanniocalcin 1)
- MAN1A2 (mannosidase alpha class 1A member 2)
- NFIL3 (nuclear factor, interleukin 3 regulated)
- PMAIP1 (phorbol-12-myristate-13-acetate-induced protein 1)
- HSPA13 (heat shock protein family A (Hsp70) member 13)
- KLHL24 (kelch like family member 24)
- MBNL2 (muscleblind like splicing regulator 2)
- SAT1 (spermidine/spermine N1-acetyltransferase 1)
- KLF6 (KLF transcription factor 6)
- DNAJC12 (DnaJ heat shock protein family (Hsp40) member C12)
- HMOX1 (heme oxygenase 1)
- IER5 (immediate early response 5)
- BCL2L11 (BCL2 like 11)
- ZNF165 (zinc finger protein 165)
- TRIM2 (tripartite motif containing 2)
- ERO1B (endoplasmic reticulum oxidoreductase 1 beta)
- DUSP4 (dual specificity phosphatase 4)
- KIF3C (kinesin family member 3C)
- NOVA2 (NOVA alternative splicing regulator 2)
- ICAM1 (intercellular adhesion molecule 1)
- MERTK (MER proto-oncogene, tyrosine kinase)
- TNFAIP3 (TNF alpha induced protein 3)
- CCNG2 (cyclin G2)
- AKR1C2 (aldo-keto reductase family 1 member C2)
- RPS6KA2 (ribosomal protein S6 kinase A2)
- DDIT4 (DNA damage inducible transcript 4)
- AKR1C1 (aldo-keto reductase family 1 member C1)
- CGA (glycoprotein hormones, alpha polypeptide)
- ATXN1 (ataxin 1)
- IFIT1 (interferon induced protein with tetratricopeptide repeats 1)
- VLDLR (very low density lipoprotein receptor)
- APOBEC3B (apolipoprotein B mRNA editing enzyme catalytic subunit 3B)
- MAFF (MAF bZIP transcription factor F)
- MALL (mal, T cell differentiation protein like)
- GEM (GTP binding protein overexpressed in skeletal muscle)
- FAM174B (family with sequence similarity 174 member B)
- CHAC1 (ChaC glutathione specific gamma-glutamylcyclotransferase 1)
- EIF1AY (eukaryotic translation initiation factor 1A Y-linked)
- ATF3 (activating transcription factor 3)
- IL6 (interleukin 6)
- SSX3 (SSX family member 3)
- CEMIP (cell migration inducing hyaluronidase 1)
- SLC7A11 (solute carrier family 7 member 11)
- TIGD6 (tigger transposable element derived 6)
- BIRC3 (baculoviral IAP repeat containing 3)
- DNAJB9 (DnaJ heat shock protein family (Hsp40) member B9)
- GABARAPL1 (GABA type A receptor associated protein like 1)
- SOS2 (SOS Ras/Rho guanine nucleotide exchange factor 2)
- ARFGAP3 (ARF GTPase activating protein 3)
- SEC14L1 (SEC14 like lipid binding 1)
- GADD45A (growth arrest and DNA damage inducible alpha)
- HERPUD1 (homocysteine inducible ER protein with ubiquitin like domain 1)
- DDIT3 (DNA damage inducible transcript 3)
- NDRG1 (N-myc downstream regulated 1)
- TRIM29 (tripartite motif containing 29)
- IRS2 (insulin receptor substrate 2)
- HAS1 (hyaluronan synthase 1)
- ETV5 (ETS variant transcription factor 5)
- CD44 (CD44 molecule (IN blood group))
- WIPI1 (WD repeat domain, phosphoinositide interacting 1)
- NEAT1 (nuclear paraspeckle assembly transcript 1)
- ITPR1 (inositol 1,4,5-trisphosphate receptor type 1)
- LAMB4 (laminin subunit beta 4)
- A2M (alpha-2-macroglobulin)
- RUSC2 (RUN and SH3 domain containing 2)
- AQP3 (aquaporin 3 (Gill blood group))
- TRAK1 (trafficking kinesin protein 1)
- LZTFL1 (leucine zipper transcription factor like 1)
- PHLDA1 (pleckstrin homology like domain family A member 1)
- PPP1R15A (protein phosphatase 1 regulatory subunit 15A)
- SLCO4C1 (solute carrier organic anion transporter family member 4C1)
- KDM7A (lysine demethylase 7A)
- IL6R (interleukin 6 receptor)
- SLC7A8 (solute carrier family 7 member 8)
- SEPTIN10
- FLJ22184
- F2RL1 (F2R like trypsin receptor 1)

Down-regulated or lower (100):
AAAS ANKEF1 ASPSCR1 ATP8B2 BCL11B BRINP2 CA5BP1 CCDC69 CENPO CFD CLSPN CORO1A CPTP CRYBG3 CSTA CUL9 CYP2J2 DCAF13 DTX4 EML4 ERCC4 EXD3 EYA2 FKBP5 FOXRED2
FSD1 FSTL3 GABRB2 GALK1 GAMT GATA4 GNG4 GPR27 GPX2 GSTM2 GSTT4 HOXA4 INO80D IRF7 JHY KREMEN2 KRT86 LOC100288939 LOC100289563 LRRC61 MAP3K2 MTNAP1 MUM1 NECAB3 NKAIN1
NOL12 NR1H3 OPA3 P2RY6 PCDHA6 PHC1 PRR15L PSMB10 QPCT QPCTL QSER1 RFNG RGS19 RHPN1-AS1 RNF43 RPGRIP1L S100A7 SAP30L-AS1 SELENOP SEMA4A SHPK SLC12A9 SLC8B1 SMPD2 SPOUT1
SPRYD7 SUSD4 TM7SF3 TMC5 TNS2 TOP6BL TRDMT1 TRIM21 TRMU TRPM4 TTC4 UBE2L6 UNC119 USP5 VASH1 VAX2 VEZT WDR4 WDR91 XPNPEP3 XRCC3 XYLT2 ZMAT5 ZNF692 ZNF747
